STK25
Homo sapiens, Harmonizome dataset CM4AI KOLF21J CRISPRi Gene Perturbation Atlas

serine/threonine kinase 25. This gene encodes a member of the germinal centre kinase III (GCK III) subfamily of the sterile 20 superfamily of kinases. The encoded enzyme plays a role in serine-threonine liver kinase B1 (LKB1) signaling pathway to regulate neuronal polarization and morphology of the Golgi apparatus. The protein is translocated from the Golgi apparatus to the nucleus in response to chemical anoxia and plays a role in regulation of cell death. A pseudogene associated with this gene is located on chromosome 18. Multiple alternatively spliced transcript variants have been observed for this gene. [provided by RefSeq, Dec 2012] (NCBI Entrez Gene Database, 10494)

Set type: gene perturbation
Association: gene-gene perturbation associations by differential expression of gene A following perturbation of gene B
Measurement: gene expression by RNA-seq

Increased expression (216):
UPK1B, LRRC31, ASCL5, CHRNA6, DOK2, XKR3, DUOX2, LILRB3, ANXA8, CNTN6, CEP295NL, SLC7A9, ALDH3B2, AGBL4, PDCD1LG2, CFAP157, MEIOSIN, ETV2, HRH1, MISP, ABCG4, GNRH1, TERB1, OTUD6A, TNFSF4,
FOXA2, TM4SF1, HBA2, TNFRSF13B, P2RY6, PLVAP, PDYN, DCAF4L2, TMEM176B, RNF17, CARD16, PLIN1, CYP4A11, LCN12, GMFG, BSX, RAPSN, UNC45B, SLC9C2, SPMAP1, SPINT3, GPR21, ASB12, BATF, PRL,
APOA2, ARHGAP36, CLEC5A, SPMIP11, MLN, PDF, OR6F1, RSPH4A, APOBEC3A, OR1C1, MYPN, CFC1, SPRR2G, SCEL, MYMK, TEX46, WDR97, ANKRD40CL, CCN5, DNAI7, STING1, AANAT, LY6H, ARL14EPL, LTA,
PIWIL1, TLR9, TLR4, ZNF575, CLDN2, KLHL30, OASL, ATP13A5, PPM1L, PLD4, IL16, GDF9, RAI14, GPR132, TAS1R2, FGFBP2, IL1RN, PGA5, OR2A1, S100A5, GPR12, CPA2, PEBP4, MAB21L3, ABCA13,
MAEL, NUTM2D, FOXE3, OR56B4, RERGL, TRPM8, SEC14L3, DHH, SLC6A13, C11orf16, C2CD4B, MAMDC4, TMEM74B, SPANXN3, LRRC32, PRSS54, NOX1, CALML5, DNAJC22, FZD1, LPXN, CSF3R, RNASE11, TIPE2, C8orf89,
PRDM9, PRH2, TCAF2, MYH7B, APOA5, CCNI2, DHRS9, OR6J1, PCDHAC2, ZNF831, GOLGA8T, DMRTB1, WNT8B, MAGEA10, C5orf46, SYNGR4, SLC34A1, IFNK, C20orf144, TEX12, PF4V1, CHRNA9, ANGPTL5, TMEM215, BSPH1,
PIP, B4GALNT1, LPA, SLC38A3, TGFB3, TCEAL5, RHCE, FUOM, ABCB4, PANK4, SMTN, FIGN, DYNC2I1, SUN3, CLPTM1, ZNG1C, SYCP3, RBM15B, SARS2, ZCCHC8, NEK1, EGLN2, ADRB3, TRIP6, CPN1,
SLC38A8, BTN1A1, MPL, YARS1, RBM12B, TMEM9, URM1, WWOX, ADAMTS18, SPG7, SGO1, LIX1L, FBXW8, HS1BP3, CC2D2A, RGP1, RGN, NEDD4L, RRBP1, TMEM266, TRIP13, DSCAML1, FLII, RBL2, MOK,
NOL6, RAB23, DYNC2I2, TOP6BL, ULK2, ARSA, TCP10L, COBL, ACTA2, SLC39A3, TSLIG3B, ATP4A, PPP1R10, ADAMTS1, SPDYE5, BRD7

Decreased expression (96):
WBP2NL, PATL2, TMEM272, CRLF2, IZUMO4, OR52H1, NXPH3, SCNN1G, MFAP5, TTLL9, OCSTAMP, PTGS1, KCTD4, PRB2, CHRD, HSPB6, C1QTNF3, KIF1C-AS1, GPRASP3, DEPP1, CFAP65, ZNF726, CEP164, TMPRSS6, DOK3,
ORC2, S100G, VCF1, ANKRD42-DT, MXRA5, TSPAN19, TPPP2, GPRC6A, SMPD1, HOGA1, SCARF1, PSKH2, C2CD4D, DHRS11, ZIC5, TNFAIP6, IQCN, STYK1, SPATA45, OR56A1, CCDC39, C3orf70, DNAJB7, GABRD, RPL30,
MRPL9, RANGAP1, RPS6, STK25, ALDH1A1, SRPK1, ZC3H11C, HCN2, MCRIP1, CDKN2AIP, PFDN4, MSRB2, HS6ST1, STAT1, CAMTA1, CPAP, BRIX1, NLRC3, SHD, IGSF23, PSMD8, FAM222B, TMEM107, SPATA2L, TMEM221,
COCH, PARG, MRPL17, LYPLAL1, PDE4DIP, TXNL1, OSBPL11, SH2D4B, PRSS51, SLC19A3, ZNF83, RPS29, CDHR3, INPPL1, DSC2, POLK, ABHD14A, ARCN1, PPP4C, ZBTB42, THADA
